CPD002 MCF7 6H-chrysene-1,4-quinone-10.0
Homo sapiens, Enrichr library LINCS L1000 Chem Pert

Set type: genes differentially expressed after treatment with a drug or compound
Resource: https://clue.io/

Up-regulated or higher (78):
- ABI2 (abl interactor 2)
- ACSBG1 (acyl-CoA synthetase bubblegum family member 1)
- ACTG1 (actin gamma 1)
- AMDHD2 (amidohydrolase domain containing 2)
- ANXA2P1 (annexin A2 pseudogene 1)
- ANXA2P2 (annexin A2 pseudogene 2)
- APMAP (adipocyte plasma membrane associated protein)
- APOE (apolipoprotein E)
- ARHGAP33 (Rho GTPase activating protein 33)
- ARHGAP35 (Rho GTPase activating protein 35)
- ATP11A (ATPase phospholipid transporting 11A)
- ATP6V0A1 (ATPase H+ transporting V0 subunit a1)
- ATP6V1E1 (ATPase H+ transporting V1 subunit E1)
- ATXN2L (ataxin 2 like)
- AURKA (aurora kinase A)
- AVEN (apoptosis and caspase activation inhibitor)
- AVIL (advillin)
- BEX4 (brain expressed X-linked 4)
- C11orf71 (chromosome 11 open reading frame 71)
- CARMIL1 (capping protein regulator and myosin 1 linker 1)
- CAT (catalase)
- CCDC59 (coiled-coil domain containing 59)
- CCL25 (C-C motif chemokine ligand 25)
- CCNA2 (cyclin A2)
- CCR9 (C-C motif chemokine receptor 9)
- CDHR1 (cadherin related family member 1)
- CEP68 (centrosomal protein 68)
- CFH (complement factor H)
- DCLK1 (doublecortin like kinase 1)
- DDX28 (DEAD-box helicase 28)
- DICER1 (dicer 1, ribonuclease III)
- DKFZP434A062 (uncharacterized LOC26102)
- DOCK6 (dedicator of cytokinesis 6)
- DPYSL3 (dihydropyrimidinase like 3)
- DR1 (down-regulator of transcription 1)
- EDEM3 (ER degradation enhancing alpha-mannosidase like protein 3)
- EN1 (engrailed homeobox 1)
- ENSA (endosulfine alpha)
- ERLIN1 (ER lipid raft associated 1)
- ESR1 (estrogen receptor 1)
- FAM131B (family with sequence similarity 131 member B)
- FAM149B1 (family with sequence similarity 149 member B1)
- FCGR2C (Fc gamma receptor IIc (gene/pseudogene))
- HMOX1 (heme oxygenase 1)
- HNF4G (hepatocyte nuclear factor 4 gamma)
- HSP90B1 (heat shock protein 90 beta family member 1)
- IGF2BP2 (insulin like growth factor 2 mRNA binding protein 2)
- IGHM (immunoglobulin heavy constant mu)
- JPT2 (Jupiter microtubule associated homolog 2)
- KLHL21 (kelch like family member 21)
- LMO4 (LIM domain only 4)
- MAMLD1 (mastermind like domain containing 1)
- MAPK13 (mitogen-activated protein kinase 13)
- MELK (maternal embryonic leucine zipper kinase)
- MPIG6B (megakaryocyte and platelet inhibitory receptor G6b)
- MYO1F (myosin IF)
- NABP1 (nucleic acid binding protein 1)
- NOP16 (NOP16 nucleolar protein)
- NR0B2 (nuclear receptor subfamily 0 group B member 2)
- PCDH7 (protocadherin 7)
- PKP3 (plakophilin 3)
- PRCP (prolylcarboxypeptidase)
- PTPRC (protein tyrosine phosphatase receptor type C)
- RABL6 (RAB, member RAS oncogene family like 6)
- RITA1 (RBPJ interacting and tubulin associated 1)
- SERPINE1 (serpin family E member 1)
- SH3BP5 (SH3 domain binding protein 5)
- SLC27A3 (solute carrier family 27 member 3)
- SPACA9 (sperm acrosome associated 9)
- SYNGR3 (synaptogyrin 3)
- TBC1D9B (TBC1 domain family member 9B)
- TM9SF2 (transmembrane 9 superfamily member 2)
- TRPM3 (transient receptor potential cation channel subfamily M member 3)
- UBQLN2 (ubiquilin 2)
- VWA7 (von Willebrand factor A domain containing 7)
- ZNF586 (zinc finger protein 586)
- ZSCAN5A (zinc finger and SCAN domain containing 5A)
- ZSWIM1 (zinc finger SWIM-type containing 1)

Down-regulated or lower (55):
ACTR5, ALDH3B1, ALDOC, ASPN, ATP2A3, BEND5, BMP5, CASP10, CCDC33, CCDC40, CCHCR1, CCL5, CD3G, CD4, CDK5R1, CLCNKB, CRYBB1, CTTN, CUL9, CXCL2, CYP1A1, DAXX, DCAF8, DNAJA2, DSP,
EHD1, EIF1AX, ELK4, ERAP1, FZR1, G3BP1, GINS3, GP2, GREB1, HOOK1, IPO13, JMJD6, KCNQ1, LAMB4, MBOAT7, NOS3, OXCT1, PAK4, PCMT1, PSMG1, PTMA, RANBP9, RTL8C, SIGLEC8, SPICE1,
TCTA, TLE1, ZNF821, ZSCAN12, ZYX
